Organism: Homo sapiens
Source: Enrichr library LINCS L1000 Chem Pert
Set type: genes differentially expressed after treatment with a drug or compound
Resource: https://clue.io/

Up-regulated or higher (57):
ACAA2, ACO2, ADCY1, ADCY9, AGRN, AKAP13, ALDH3A1, ALDOB, AMT, AMZ2, APOBEC3G, ARAP2, ARFRP1, ARID4B, B3GALT1, BCR, BNC2, BUB1, C2orf68, CAPZA2, CASP8, CD40, CD81, CDC40, CDHR1,
CENPM, CENPN, CHD3, CLN3, CREB1, CUL9, DNAI2, DSP, ECD, ELK4, ERGIC3, ERLIN1, ESR1, GULP1, HEBP1, HLTF, HSPH1, KANSL1L, LOXL1, MAP2K4, MBNL2, MELK, MVP, NR0B1, NR0B2,
PTK2B, SLC25A4, SLC5A6, SYNGR3, TIMM9, TNK2, UGDH

Down-regulated or lower (26):
ADAMTS7, AOX1, AP3S2, ATP6V0A1, ATXN10, BCL6, BECN1, CAPN1, CAPN10, CEP104, CERS4, CHL1, CTBP2, CYP51A1, GINS3, ITPR1, L1CAM, LHCGR, LINC00574, LRPAP1, OGT, PAX8, PLPBP, PREPL, PSMC6,
TM4SF1

Gene set: CPC008 HEPG2 6H-ncgc00182364-01-10.0
